# NRAS DEPLETION - siRNA siMut12 human GSE12445 sample 1024

Organism: Homo sapiens
Source: Enrichr library Gene Perturbations from GEO
Set type: genes differentially expressed after knockdown, knockout, mutation or overexpression of the named gene
Resource: http://www.ncbi.nlm.nih.gov/geo/

Up-regulated or higher (197):
GLA, PSMB2, LGALS1, MT1E, PSMB1, SRP14, HSPB1, RTL8C, ANP32B, CUTA, LAMTOR5, EEF1A1, GPNMB, RPL3, VIM, SQSTM1, BLVRB, TCEAL9, GCLM, ACOT13, RPL10, PTTG1, ELOB, WASHC2C, HS1BP3,
FTH1, TUBA1B, PTENP1, OPHN1, HLA-C, PRDX1, SLC7A5, PSMA7, TUBB3, ATP5PD, UBB, RRAGC, ARL6IP1, TMEM59, MORF4L2, NPC2, OSGIN1, MAPK6, TAX1BP1, GYPC, RPL7A, KPNA2, RPL41, TMA7, MIF,
RPS13, MIR1244-3, ATP6V1G1, CSTB, PIR, YWHAZ, FTH1P5, ARMCX6, ATP6V1E1, RPS18, RPL13A, HSPE1, AKAP12, TALDO1, TSPYL5, TXNRD1, RPLP2, UFD1, DDIT4, CKS2, HMGB2, RPS2, BAG3, RPS24, EIF4A2,
KLHDC3, RPS20, PSMA6, RXRG, CERT1, CFL1, RPL27A, NCOA4, EEF1A1P9, TMSB10, PTMAP5, OAZ1, FXR1, RPS23, EIF4A3, CDC25B, ATP6V1B2, HSP90AA1, TUBA1C, GSTM3, ARMCX1, VAT1, RPSA, TPT1, SOX10,
ATP5MC3, SASH1, JPT1, RPS12, TOMM7, MFSD12, PLP1, SLC3A2, ADD3, SNRPD2, UBC, HSPA1A, NEU1, MAGED1, SNRPE, MDH1, MXI1, GAPDH, SOD1, POMP, UBA52, RPL31, IDI1, TNPO1, PFN2,
RPL32, COX6C, PSMB3, RPL30, TOMM6, AVPI1, ATP6V1F, CLTA, RPL39, PPIF, IRS2, NACA, RPS15A, GSTO1, CCN3, PSMD6, RPL27, S100B, RPL37, PSMC2, IDH1, SDCBP, MITF, CITED1, ATP6V1H,
SNRPD3, NQO1, DHRS3, RPS27, H3P6, MLLT11, ATP6V0D1, SLC1A4, LRRC47, RPL21, TRMT112, HSPA8, PSMB4, HUWE1, ATP5MJ, BEX3, CNP, DBI, RPL19, FTL, PSMD4, TKT, GABARAP, GNPDA1, EPS8,
CCNG1, HSPA2, AMMECR1, HMOX1, KIF20A, PUDP, RPL35, NOP53, PIMREG, RPL37A, RRAGD, HMGN3, INPP4B, LGALS3, COX6B1, FDFT1, ZNF706, RPL34, UQCRFS1, RPL38, NUSAP1, HLA-A

Down-regulated or lower (403):
NBPF10, RIC8A, RPL10A, RACK1, MRTO4, S100A6, IER3, EIF4G2, SPOCK1, HNRNPK, ITGA6, GBE1, CD59, SUMO3, RPS6, RRM2, IGFBP3, SMTN, PPIA, CDK1, NELFCD, PPP1CC, RPL15, PCNA, SEH1L,
ATP5F1A, C1QBP, HAT1, COTL1, EIF4A1, EEF1G, BTG1, AXL, HNRNPR, EIF1, PGK1, ADAM9, FLNA, CSNK2B, SRP9, COL4A2, ATP5F1B, CHCHD2, NME1-NME2, EIF3CL, HINT1, DSTN, ITPR3, PTDSS1, PRNP,
SERPINE2, CAPN2, ACTN1, SNX10, DNMT1, PPP1CA, CALM2, HEXB, MT1X, CFAP20, ALDH1A3, RHOC, CAP1, MTHFD1, NME1, XRCC5, CEMIP, ZYX, LAMC1, CCNC, SLC38A2, CYFIP1, PSMD2, MXRA7, MCM7,
RLIM, MAPRE1, CEP15, PDCD6IP, SNHG32, MYOF, EIF5A, SMS, LRRC59, RPL18AP3, FHL2, MT1HL1, CCT2, P4HB, GIPC1, PFN1, DPYSL2, ILF2, SNX7, FLNB, LIF, GULP1, RHOA, PTPRO, TGFBI,
TAGLN2, IARS1, TUBG1, HMGA1, UBE2C, DNAJC7, ARPC2, PEA15, RPL24, MT2A, MYL12B, LGALS3BP, RPS25, MT1H, CNN3, TUBB2A, UAP1, HPRT1, SRSF4, TPM4, DYNLL1, CDK2AP1, SRSF2, SPATS2L, TYMS,
SEPTIN2, MAFF, HNRNPA2B1, GNG5, LAMB1, EEF1B2, NELFE, CD164, NES, TUFM, TIMP1, AMOTL2, ZMPSTE24, CENPU, AP1S2, ANXA5, WDR1, ACTB, BLOC1S5, PPP1R14B, RPL28, JTB, RBBP7, EIF3B, PPP1R11,
IPO5, PABPC3, LOXL2, SCHIP1, BAG6, FEZ2, RPS4Y1, C8orf33, PLP2, TNFRSF12A, EIF6, CCDC86, FKBP1A, YWHAQ, RPL6, EMP2, BSG, NOMO2, RPF1, TAX1BP3, CD44, PXDN, DDAH1, MRPL15, IFRD2,
CDC50A, LSM7, CYCS, IMPA1, PSMG2, YWHAB, PARP4, IPO7, SFRP1, ODC1, GLRX2, TUBB4B, KLF10, PPIB, MCL1, AUP1, CAPRIN1, PTBP1, RAC1, PDIA6, FAM120A, MCM3, LOC100505584, ACTR3, BTF3,
RPS5, PRDX4, PHC2, HLA-DRB1, ATP5PB, CST3, MOK, RPS8, MYH9, FN1, CXCL8, PTPRK, KRT18, DDX21, IFNGR2, CERS2, EIF4H, CCT3, TOMM20, DYNC1H1, PTP4A2, C6orf62, CDC20, EIF3L, ETF1,
RBBP4, ADGRG1, SLC25A32, TPM1, CSDE1, RPS4X, NET1, TBC1D4, CLIC4, ROCK2, CCND1, RPS3, RPL23A, TM9SF3, LDHA, SDC4, POLR2J, NBPF15, CD74, NRAS, ACOT9, HLA-DRB5, HLA-DPA1, YBX1, ARPC5,
KIF11, EIF5, COL1A2, MRPL3, FAT1, RPL11, CCT7, GNG12, MSN, MYBL1, RTN3, AHCY, SHROOM2, NT5E, GHITM, FABP5, DNAJC9, HJURP, MGLL, MCAM, PALM2AKAP2, ACTG1, AP2M1, RPS17, RPL5,
PHLDA2, IMPDH2, DLD, ECI2, CHRDL1, BIRC2, PLOD3, TPX2, ITGB1, BACE2, S100A10, H3-3B, PYGB, ZNF207, KDELR2, EIF3I, EZR, CTNNAL1, RPS29, TRA2B, IGF2BP2, TIMP3, CCN1, SLC25A5, RND3,
PSME3, GLO1, CCT6A, CCT5, PRPF8, ZWINT, CCN2, PABPC1, XPO1, IRAK1, TM4SF1, CAV1, ATP5F1C, PLAUR, EEF2, HHEX, SGK1, NONO, NOP56, COL15A1, DKC1, STARD7, ANXA2P2, COL5A2, SRM,
NAA50, RPLP1, ACTN4, RBBP8, HDAC2, RPN2, RPL13, UBA3, SLC20A1, HNRNPA1, SRPX, DRAP1, TMSB4X, ENPP2, MMADHC, WDR45B, HNRNPAB, ACTR2, MARCKSL1, SPRY2, CSRP2, EBNA1BP2, PPA1, PRKAR2B, RPL14,
SEC31B, LIMS1, PDIA3, PRMT1, RCAN1, CBX3, FOSL1, MICU2, EMP1, PTTG1IP, ATIC, TFRC, ANXA1, EMP3, TSPAN13, TRIOBP, ANXA2, SMURF2, GMPS, S100A11, IER2, SH3BP4, HNRNPA1P10, REXO2, BZW1,
SRSF3, CYC1, TUBB6, HLA-DRA, SELENOT, HDAC1, IFRD1, FXYD5, VBP1, THBS1, NEDD4, SET, LSM4, FST, U2AF1, CLIC1, CLDND1, PTMA, PLEC, PMP22, EPHA2, SERINC1, ENO1, PKM, RASA1,
DDX39A, COPB1, APEX1

Study: GSE12445
